Trifluridine_NCI-H1792
Homo sapiens, Harmonizome dataset Tahoe Therapeutics Tahoe 100M Perturbation Atlas

Trifluridine perturbation in NCI-H1792 cell line (Tahoe Therapeutics)

Set type: drug perturbation
Association: gene-drug perturbation associations by differential expression of gene following drug perturbation
Measurement: gene expression by RNA-seq

Increased expression (100):
VIM, TIMP1, AKAP12, LOX, FTH1, ITGA2, FN1, NTN4, ENO1, MYC, CD44, EDIL3, PSD3, SYT1, ARHGAP5, SAMD9, MAP1B, ANGPTL4, DDIT3, FTL, IFI6, RPS12, LDHA, HSP90AA1, DCBLD2,
PLIN2, HMGA2, ARIH1, ABL2, BNIP3L, HIPK2, NDRG1, LRRFIP1, SQSTM1, B2M, RNASEH2A, SERPINE2, CA12, ANXA2, ABTB2, AKAP9, MAP4K4, GFPT2, KTN1, HSP90AB1, FAM13A, NAP1L1, NR3C1, HEG1, ADD3,
MBNL1, SYNJ2, YWHAZ, IRAK2, SOX4, ZEB2, RPS6KA3, PKM, SRRM2, DUSP6, RAB27B, S100A6, APLP2, NFKBIA, CAMK1D, HMGA1, MYADM, TPT1, PRSS23, PDIA3, GLCCI1, EGR1, EREG, LOC102724023, KLF6,
PLOD2, FOS, WWTR1, IFI16, EZR, TOP1, LHFPL2, HILPDA, ZFP36L1, KIF13B, SLTM, ALCAM, OS9, JUN, CTNNB1, GJA1, FOSB, RAI14, HLA-A, CALM1, RPS17, WLS, KRT19, HS2ST1, LGALS1

Decreased expression (100):
GAPDH, SDK1, IGFBP3, HSP90B1, NAMPT, PDE4D, CXCL8, NRG1, RBMS3, CD55, AGAP1, HIF1A, RPL35A, RICTOR, USP34, HSPA5, ABCA1, ZMYND8, RBM39, CDH13, APBB2, RERE, EIF1, SRGAP1, LMAN1,
OSMR, COXFA4L3, MTSS1, VRK2, AHNAK, AKAP13, GPRC5A, EFNA5, RPS19, UBC, TM4SF1, NAV2, ATG7, P4HB, FAM20C, PTK2, CSGALNACT1, DPYD, RBPJ, NUMB, SREBF2, BASP1, RPL34, PID1, HMGCS1,
ITGB3, DOCK5, BMAL2, ACTG1, DNER, MAML3, RPS21, FRMD4A, ITCH, TFPI2, GRB10, TMEM165, ZNF638, RPS6, ABCA6, RPL23, RPL32, KYNU, TBC1D22A, MARCKS, ZBTB20, RPS11, RPS23, CFDP1, PABPC1,
FUT8, ADAM28, KANSL1, TRIO, DIAPH2, AP3B1, PYGL, GFPT1, KDM2A, UBR5, TAS2R14, IGF1R, TMEM263, LIMCH1, NAV3, S100A10, SERPINE1, UGP2, ETV6, BTBD9, DLG1, NHSL1, PPIB, HERC4, CANX
